Organism: Homo sapiens
Source: Enrichr library LINCS L1000 Chem Pert
Set type: genes differentially expressed after treatment with a drug or compound
Resource: https://clue.io/

Up-regulated or higher (150):
AASS, ABCA1, ABCC3, ABI2, ACOX3, ACSF2, ACTR1A, ADCY9, ADH5, ADORA3, AKAP13, AKR1C2, AKR1C3, AKT3, ALDH1L1, ALDH4A1, ALDH9A1, ALDOA, ALG8, AMHR2, ANGPT2, ANKRD12, ANP32A, APMAP, APOOL,
ARHGAP28, ARID4B, ARID5B, ARMC6, ASCL3, ASRGL1, ATP1B1, BATF, BLTP1, BNC2, BRD3OS, BTF3P11, C2CD5, C5, CACNA1G, CACYBP, CAPN10, CASP10, CAV2, CBFA2T2, CBLL1, CCDC144A, CCL25, CD81, CDC14A,
CDC14B, CDC20, CDC42EP1, CDH3, CDHR1, CDV3, CEP76, CHRNG, CLDND1, CLEC1B, CLN3, CLPX, CNOT1, CPD, CPNE6, CRB1, CRBN, CREB1, CYP2W1, DCAF10, DCAF11, DCAF6, DLGAP4, DNAJC6, DNMT3L,
DSG2, DSP, DTL, DUSP22, DUSP7, DYNC1LI2, DYNC2LI1, EBP, EDA, ELK4, EP300, EPN2, ERLIN1, FBXO11, FOXN3, FRMPD1, GDI2, GHR, GNG5, GPR22, GRM4, H3C3, HECTD4, HEMK1, HERC5,
HNF4A, HUS1, IDUA, IFT122, IGF1R, IGLV6-57, ITGA2, ITSN2, JUN, KANSL1L, KCND3, KCNJ5, KRT4, KRT84, LSM14A, MACIR, MAPRE3, MARS1, MPC2, NEU2, NOTCH1, NUDT7, OGT, PCDH7, PLCE1,
PLS1, PROS1, PTGDR, PTK2B, RFX1, RPAIN, RPS6KA1, SDHAF3, SMC1A, SNCA, SRC, STAC, TANK, TBC1D1, TCP11L1, TCTA, TOR1AIP1, TRIM13, USP14, VEGFA, ZNF783, ZNHIT2, ZNHIT6, ZWILCH, ZWINT

Down-regulated or lower (128):
TFDP1, PXDC1, HCN2, GATA3, MTCL1, GFI1B, GABPB1, COBLL1, TICAM1, RAB31, DBH, FERMT2, ANXA3, ZNF821, H2BC9, IGFBP3, PRKCD, TNIP1, FBXW4P1, BSPRY, DHRS2, EED, CASK, TOR1A, NPC1,
ARHGAP19, CNOT4, AURKA, HTATSF1, ADCK2, ANXA11, ANXA10, RPN1, ADCY10, CD2, ALAD, HS3ST1, AMH, EGFL6, ARAP3, ALOX12, DRAM1, PTPRC, CHI3L1, ASB1, ZMIZ1, ADCY1, CHD8, ANXA2, CABIN1,
ABCD1, GNPDA1, ZNF83, ADAM3A, EML3, DNAL4, TMEM242, HROB, DDR1, FUS, ADAM22, COL5A1, ANO10, ZNF862, ARHGAP25, DCAKD, SLC37A4, EVL, CLUL1, TXNL4B, GCNT3, CACNA1I, FGF2, B3GAT3, MYL9,
DLK1, ANKLE2, APBB2, DOT1L, PRKACA, DHX16, DTNA, HUNK, ADGRA2, BABAM2, ATP6V1D, GAS7, ARIH2, ATP5MJ, GNAS, GUCY1A2, STAT5B, BRD3, DAXX, CCNK, DYRK1B, ANKHD1, CTTN, ABHD5, LPGAT1,
PAICS, SACK1E, SMC4, SESN1, GPX7, CDH18, IL1B, LAGE3, DLX4, GPRC5B, GMIP, BCL6, DNAAF2, KIF14, ARFIP1, ASTN1, DR1, CENPE, DBN1, FGF18, GFRA3, ARHGAP26, AHCYL2, FXYD3, SINHCAF,
COL4A6, ARL1, BMP15

Gene list: CPC006 HT29 24H-BRD-K90999434-10.0
